# Mbd2-Nurd Mbd3-Nurd Level Hbf GSE121992 1

Organism: Homo sapiens
Source: Enrichr library RNAseq Automatic GEO Signatures Human
Set type: genes differentially expressed between conditions of a GEO RNA-seq study

Up-regulated or higher (250):
ABCA1 ABCB6 ABCC5 AC092642.1 ACSBG1 ADAMTS19 AKAP19 ALAS2 ALB ALCAM AMIGO2 ANKRD9 AP000769.1 APOE AQP1 AREG ARG1 ARG2 ARHGAP5 ARHGDIG ART4 ATP6V1B2 ATP7B AZU1 BAIAP2L2
BCL6 BLVRB BPGM C11orf96 C14orf180 CCDC136 CDKN1C CEBPA CERK CFD CHST2 CMTM4 COL9A3 CPEB4 CPOX CPS1 CRYBG1 CTSZ CXADR CYGB DDI2 DDN DENND2C DHRS13 DLC1
DNAJC6 DOK3 DST EMILIN1 EPB42 EPHA3 EPPK1 EPS8 ERFE FAM13A FAM184B FAM20B FAXDC2 FCGRT FCHO1 FGF9 FRY FUT1 FZD5 GABARAPL1 GEM GIPC2 GPNMB GPR176 GPSM1
GRAP2 GRHL1 GRTP1 GVINP1 GVINP2 GYPA GYPB H1-0 HBG1 HEMGN HEPACAM2 HERC2P2 HLA-A HLA-C HOOK1 HTRA2 IFI30 IFIT2 IFITM1 IGF2BP1 INPP5F IRAK2 ISG20 ITPRIPL2 KIF26A
KLF3 KNDC1 LANCL3 LGALS3BP LGR4 LIN28B LMCD1 LMO3 LONRF2 LRIG1 LRRC14B LRRK2 LTBP1 LXN MAP7D2 MELTF METRNL MGAT4A MIMS2 MLPH MMP23B MRC2 MUC1 MXRA7 MYLIP
MYLK3 MYO18B NCOA4 NECTIN2 NEO1 NET1 NFE2 NLRC5 OCLN OPLAH OSBP2 P2RY2 PALM PAQR9 PCGF5 PDIA2 PDK4 PFKFB2 PFKM PGGHG PGR PITX1 PKP3 PLAC8 PLIN2
PLIN4 PLIN5 POF1B POGLUT3 POU4F1 PPP1R3G PRCD PRDX2 PRG2 PTPDC1 PTPRJ PWWP2B RAB11FIP4 RAB31 RAB8B RBBP9 RCL1 RELN RGCC RGS10 RHOXF1P1 RIPOR3 RNF157 RNF182 RP11-651P23.4
RPS6KL1 RRAGD RUNX1T1 RYR2 S100A13 SAT1 SATB2 SCPEP1 SELENBP1 SELENOP SEMA3G SERPINB1 SFMBT2 SH3BGRL2 SHANK2 SHB SLC16A10 SLC16A3 SLC22A16 SLC25A37 SLC25A39 SLC2A1 SLC2A14 SLC30A1 SLC30A10
SLC45A4 SLC46A3 SLC4A1 SLC6A19 SLFN13 SLFN14 SMPDL3B SMPX SNCA SNX22 SOX6 SPHK1 SPTA1 SPTBN4 SRGN ST6GALNAC1 STAR STC2 STEAP1B SYBU TAF7L TAFA2 TERT TET1 THBD
TINCR TJP3 TLCD4 TLN2 TNFRSF25 TNFRSF8 TNNC1 TNS3 TRIM10 TRIM33 TRIM67 TSPAN5 TTC39A TUBB2A TUBG1 TUSC3 UBAC1 UBASH3B UBE2C UGCG USP18 VCAN ZNF229 ZNF648 ZNF711

Down-regulated or lower (250):
ZNF441, ZNF516, WWC3, SLC44A1, KLHL42, BCKDHB, CCDC50, DNAAF4, TANC2, DENND1B, FYTTD1, ZCCHC2, ULK2, MZB1, PRPS2, RALB, ZNF397, YWHAZ, SACK1F, HDHD2, FXYD5, VWA5A, LRRC3B, GSTM4, RCN1,
MYO1F, DECR1, USP9Y, MPDZ, GALM, FAM117B, RYR3, CSRP1, C18orf54, PYGO1, ME2, NBPF19, RP11-382A20.3, FZD3, WDR7, TCTN1, BEX3, PTGR3, MGAT5, TCEAL9, TWSG1, GCSAML, RRN3P2, POLR1F, MAN1C1,
DZIP1, APBB1IP, THUMPD1, MTDH, CYTL1, CCDC141, FUT9, VPS4B, PIAS2, MYL12A, CPNE4, ARHGEF6, SIPA1L1, WNK3, LIF, AACS, RNF130, SLC9A7, SPIN4, SEMA3E, SOCS6, SNRPD1, CYRIB, RNF125, SAMSN1,
STX3, DOCK10, NIN, PIGN, PALM2AKAP2, HSPA1A, RESF1, ACAP2, GSAP, CD84, PPP4R1, PROKR1, TCF4, EPG5, STK32B, TPGS2, LAPTM4B, TMSB10, TSHZ1, DNAH8, RALBP1, RTTN, BTBD9, TMEM14A, AHNAK,
HAUS1, MCF2, IQGAP2, NIPAL2, SGPP1, ERG, PSMG2, KLHL6, CYRIA, MYO1G, LMAN1, DPY19L2, PIK3C3, DYM, LPL, HPGD, LPCAT2, VPS13B, MYO6, TMX3, SYCP2L, PSMB9, MAPRE2, SYTL2, CYP4V2,
KCNK2, ZNF792, CYFIP1, FBN1, CD44, SLC35D1, NCF4, SLC4A7, PKM, CREB3L2, TPO, VAV3, CDKN2AIP, ENOSF1, ID4, MAK, NLRP2, CASK, POGK, OSBPL6, ACP3, CTNNBL1, RBBP8, AKR1B1, TBC1D1,
SS18, IRAK3, VAPA, SIGLEC6, ACSM3, ANTXR2, GABBR1, GALNT1, VLDLR, IER3IP1, TXNRD3, RHEX, MALT1, DAPK1, IKZF2, RASAL3, DCBLD2, DOCK2, TPM4, MCTP2, SLC39A6, CEP192, IMPACT, ELOVL2, FLNB,
C12orf75, KCTD15, MAP9, LITAF, MYL12B, CDCA7, SEPTIN8, TYMS, NRIP3, ROCK1, RPL7P16, ACSL5, VIM, EXT1, VAV1, PLEKHA5, MTM1, EXOC6B, CD70, SPIRE1, SLC35F2, PTGER3, PARD3B, PPP1R26, ALDH9A1,
RCSD1, TRIM6, GASK1B, S100A10, SNAI2, CXXC5, CD47, PREX1, TPSAB1, GRAMD2B, SORBS1, ALDH1A1, SCN2A, DDX60L, ELMO1, SH3KBP1, ZNF521, SAMD5, ABHD17C, ANXA5, B3GNT5, CAVIN1, ZNF799, STXBP6, MCUB,
RAB27B, FZD6, DDX60, MTCL1, MS4A2, PRKCB, MEX3C, RELCH, ZNF77, OTULINL, MBP, ERAP2, ZNF443, SASH1, MSI2, LPP, OSBPL1A, MME, SLC39A11, MBD2, NMT2, YES1, DOCK5, CARMIL1, LPGAT1

Study: GSE121992
